Organism: Homo sapiens
Source: Enrichr library L1000 Kinase and GPCR Perturbations
Set type: genes differentially expressed after knockdown, knockout, mutation or overexpression of the named gene
Resource: https://clue.io/

Up-regulated or higher (300):
AAK1, ACAD10, ACKR2, ADAM10, ADAMTS13, ADAMTS7, ADARB2, ADAT1, ADCY10, ADGRF1, ADISSP, ADORA1, ADRB3, AGFG2, AIFM1, AIRE, AKAP13, ALLC, ANKHD1, AP5Z1, ARPP21, ART1, ASMT, ASPHD1, ATG12,
ATP11B, ATP1B2, ATP4A, ATP8B3, ATXN10, AVPR2, BAG1, BCORL1, BIRC7, BMP3, BTBD7, CACNA1E, CACNA1G, CACNG5, CAMKMT, CATSPERZ, CCDC91, CCL7, CCNK, CCR3, CCT8, CDK4, CDKN1B, CENPO, CILP,
CLDN16, CLDN9, CLSPN, CNIH3, COQ8A, CROCCP3, CXCR2, CYP2A7P1, CYP2W1, DCLK2, DCUN1D1, DDX42, DDX52, DENND1C, DGCR6L, DMRT1, DNAH2, DNAI2, DNAJC4, DRD1, DRD5, EFCAB14, EIF2B4, EIF3M, ELSPBP1,
EPB41L5, ERC1, EZH2, FAM120C, FETUB, FGF17, FGF18, FLI1, FLJ11292, FLT3LG, FN3K, FPR2, FRMPD1, G6PC2, GEMIN2, GHRHR, GIP, GNL3LP1, GPI, GPLD1, GPR3, GPRIN2, GRIK2, GRIN2C, GRTP1,
GTF2A1, H2AC15, H2AC4, H4C6, HABP4, HADHB, HAND1, HES2, HGC6.3, HOXB3, HOXD12, HR44, HRH3, HS3ST3B1, IGHA1, IGSF9B, IL1RAPL2, IL36G, IQCB1, IRGC, KCNF1, KCNIP2, KHDRBS2, KIAA1654, KRTAP2-4,
LAGE3, LAMB4, LCOR, LOC100287590, LOC100294145, LOC100507630, LOC646934, LOC647070, LRRC36, LTB4R, LY6G6E, LZTS1, MADCAM1, MAFK, MAL, MAP4, MAPK13, MAPK4, MAPK8IP3, MCM3AP, MED17, MEOX2, MEX3C, MFSD12, MGC2752,
MIEF1, MINDY2, MRAS, MRPL34, MRTFA, MT4, MTRF1L, MUTYH, NACA4P, NAP1L3, NBR2, NCF4, NCR2, NKX2-8, NKX6-1, NOP14-AS1, NR2C2, NRDE2, NUP58, OR10H1, OR2H2, OR3A2, OR7A17, OR7A5, P2RX1,
P2RX3, PCDH1, PCDHA2, PCDHA3, PCDHA5, PCDHA6, PCDHGA11, PCDHGA8, PCYT1B, PDE12, PDE1C, PFKFB4, PHF7, PITX3, PKD1, PKP2, PLA2G2E, PLA2R1, PLAAT2, PLCB3, PNPLA2, PODNL1, POFUT2, PPP4R4, PRDM14,
PRKAA2, PRSS2, PSG7, PTCH2, PTPN22, PUM3, PUS7, RANBP1, RANGAP1, RARS1, RASGRP2, RBM4, RBM42, RBMXL2, RFX3, RHCG, RIMS3, RMND5B, RNF17, RNMT, ROPN1B, RPAIN, RPL13A, RPL17, RPL21,
RPL28, RPS2P45, RPUSD2, RREB1, RRP12, RRP9, RS1, S1PR5, SCN8A, SDHD, SEC63, SEMA6B, SIAH1, SIX5, SLC11A1, SLC16A8, SLC1A1, SLC22A7, SLC25A13, SLC25A17, SLC44A1, SLC4A3, SMIM7, SNCAIP, SNRNP70,
SNX17, SP140, SPAG8, SPN, SPRR2C, SRSF8, SSTR1, STAM2, SURF2, TAF1D, TAF7, TAPT1, TAS2R3, TBCB, TEP1, TEX13B, THBS3, THPO, THUMPD2, TLX2, TMEM140, TMUB2, TOB2, TP53TG5, TRBV10-2,
TRH, TRMT1L, TTC23, TTLL12, TUBG2, USP22, UTP11, VPS50, VRTN, WSCD1, XRCC6, ZC3H7B, ZFHX2, ZFPL1, ZMYM1, ZNF137P, ZNF154, ZNF211, ZNF212, ZNF221, ZNF334, ZNF440, ZNF606, ZNF787, ZPR1

Down-regulated or lower (300):
ABCC6, ABCD1, ADAMTSL4, ADGRB2, AGTR2, AIP, ALOX15B, AMELY, ANAPC13, ANKRD40, APC, APH1B, ARHGEF5, ARL6IP5, ARR3, ATP13A2, ATP5IF1, BAIAP3, BCS1L, BICD2, BLMH, BLTP1, BMP1, BRCA2, C11orf68,
C1D, CACNB1, CAPZB, CASC3, CASKIN2, CCDC33, CD209, CDC25A, CDC25C, CDC5L, CDC6, CDK2, CDKN2C, CEACAM21, CENPC, CHRD, CHRM2, CHRNA10, CKAP5, CLASP2, CLIP1, CLSTN1, CMTM6, COPA, CORO7,
COX16, CPAP, CPSF6, CRKL, CSDE1, CSRNP3, CTDSPL, CTSL, CXCL2, CYP7B1, DCAF11, DCAF7, DCUN1D4, DGCR11, DGCR8, DHX38, DICER1, DIMT1, DIPK2B, DMTF1, DONSON, DPY19L4, DUS2, DUT, DVL2,
EHMT1, EPHB2, FAM153A, FBXO34, FBXO42, FBXO5, FGF16, FGF7, FHL3, FIS1, FOXD2, FRS2, FRS3, GDF2, GDF9, GET1, GFOD1, GLB1, GLB1L2, GLT8D1, GNAS, GOLGA2P5, GOSR2, GPC5, GPR21,
GPR45, GRIA3, GRK2, GRM2, GRM7, GRM8, GRWD1, GSS, HAUS4, HGSNAT, HIP1R, HIPK3, HMBOX1, HOXA4, HS2ST1, HSBP1, HTR1A, HYI, IGHG1, IKZF4, INCENP, INSRR, ITGAE, ITIH4, ITPKC,
KCNE5, KCTD9, KIF21B, KIF2A, KIR3DS1, KLF15, KLHL21, KLHL22, KLK2, KMT5B, KRT38, LAMA3, LGALS14, LOC100131532, LOC730227, LOXL1, LSS, LTK, MAP6D1, MAPK1, MASP2, MBNL1, MIA2, MICA, MINPP1,
MIOS, MKRN2, MLN, MPZL1, MRM2, MTMR2, MTNR1B, MXD3, NAGA, NANS, NCAPH2, NCR3, NDST4, NDUFA2, NELFCD, NELL1, NEU3, NEUROD4, NFKB1, NISCH, NME6, NOVA1, NPHP4, NUDT1, NXT1,
OAS3, OR10J1, OR2F1, OSGEPL1, P3H1, P4HA2, PACS2, PAK3, PAN2, PARM1, PARVB, PATZ1, PDHX, PDLIM3, PHTF2, PIGC, PIGQ, PIK3C2B, PIK3R3, PIWIL2, PKN1, PLEC, PLEKHB2, PLXNB1, PMS2P2,
POLG2, POLR1C, POU6F1, PPIL2, PRKAG2, PRODH2, PRR3, PRRX2, PSMA3, PSMB9, PTOV1, PTPN13, RAB27A, RASL11B, RBL2, REG1CP, RINT1, RNF103, RNPEPL1, RPA2, RPL27, RPL32, RPL41, RPL9, RPN1,
RPS26, RPS3A, RPS6KA1, RPSA, RRAGD, RRP15, RRP8, RTL10, RTRAF, S100A6, SATB1, SCCPDH, SCD, SCNN1G, SELENOT, SEMA7A, SH2D3C, SH3GLB2, SHOC2, SIGLEC9, SLC30A5, SLC35F2, SLC35F5, SLC9D1, SMG9,
SMIM8, SMNDC1, SMU1, SNAP25, SSR1, STAG3L4, STARD3, STAT2, STK25, SYT2, TAF5, TASOR, TBX5, TCP11L1, TES, TEX28, TGFBR2, TIMM9, TLK1, TMCO1, TMEM214, TMEM39B, TMEM50A, TMEM74B, TMEM80,
TNP1, TRIM66, TRPM3, TRPV5, TUBA1B, TUBA1C, TYMS, UBC, UBE2L3, UBE2L6, UBTF, UBXN4, USP1, USP16, USP47, VCX2, VENTX, WDR33, WDR48, YAF2, ZBTB44, ZFHX3, ZMYM4, ZNF318, ZNF510

Set: EPHB2 knockdown 96h A375
